# Sp3 Cooperates Hdac2 Synaptic GSE87441 1

Organism: Mus musculus
Source: Enrichr library RNAseq Automatic GEO Signatures Mouse
Set type: genes differentially expressed between conditions of a GEO RNA-seq study

Up-regulated or higher (250):
S1pr3, Sema6a, Smpdl3a, Lamtor3l, Pmp22, Slc25a18, Entpd5, Reep3, Itga1, Pon2, Thbs2, Plod2, Kif21b, Sdc1, Olfml2a, Gldc, Itpripl2, Gas7, Aldh1l1, Slc9a9, Arrdc4, Txnip, Spg21, Tmbim1, Col4a5,
Lrrc8a, Vcan, Pbxip1, Jup, Sgpl1, Septin4, Ppp2r2c, Fstl1, Bcan, Vim, Crat, Raver2, Rbp1, Akt2, St6gal2, Mal, Mxd4, Cdhr1, Fgfrl1, Nid1, S100a6, Itpr2, Ahnak, Unc5a, Agap1,
Fbln2, Slc6a1, Sox4, Sall3, Tmbim6, Bcam, Glipr2, Nipa1, Cybrd1, Ncan, Ski, Cox6b2, Mcam, Jag1, Kcnj16, Cdc42se2, Sprn, Dtx4, Cercam, Klhl42, Mindy2, Add2, Bdh1, Angptl2, Hip1,
Csnk1g2, Gabbr2, Rhoq, Ggta1, Pllp, Cav1, Rpl36a-ps1, Plcb3, Atad1, Adam12, Ca2, Syngr3, Rnf144a, Cmtm3, Ccny, Cacnb3, Slco1c1, Nkain1, Vwa1, Ehd2, Ptn, Fzd3, Emp2, Sema6d, Igfbp3,
Fa2h, Chrna4, Plxnb3, Lrtm2, Gfap, Jam2, Prss35, A2m, Tppp, Anxa2, Igfbp5, Stac2, P4ha3, Diras2, Asic1, Fads1, Col5a3, Adgre5, Slc1a3, Gatm, Adpgk, Ppic, Pnp, Cyb5r3, B2m,
Glns-ps1, Ctso, Cxadr, Vcam1, Ptprz1, Tmem123, Col12a1, Itih3, Myrf, Gm43720, Fam234a, Cyfip2, Elovl1, Acsbg1, Ttl, Cd44, Igdcc4, Ulk2, Slc4a4, Col4a6, Zdhhc5, Tnc, Mfap3, Inppl1, Pofut2,
Tmem87b, Prex1, Plxnd1, Atp1a2, Lynx1, Camk1, Ankrd6, Eif5a2, Zfp704, Cdk19, S100b, Sox10, Twsg1, Grm3, Ppp2cb, Podxl, Rflnb, Cd109, Tspan12, Calu, Ldlrad3, Plcg2, Acss1, Ctsz, Megf9,
Atp2a3, Slc44a2, Maneal, Lhfpl2, Gpr153, Abat, St6gal1, Lama4, Zdhhc3, Sec14l2, Msn, LHFP, Aqp4, Dcc, Glul, Lamb2, Scn3b, Pde3a, Tmco1, Pcdh10, Gja1, Zmiz2, Dnajc10, Efemp2, Akt3,
Cd81, Mmp14, Tspan5, Nynrin, Nwd1, Ptprj, Wasf3, F3, Mmp24, Angpt1, Vash1, Lgals1, Rnft2, Bmp1, Gucy1b1, C4b, Hpca, Loxl2, Gpd1, Apaf1, Cers2, Fchsd2, Lats2, Nkain2, Rhou,
Gpr17, Ca9, Dkk3, Cacng5, Syt17, Itga7, Gsn, Man2b2, Zeb2, Josd1, Ube3b, Tril, Bcas1, Col9a1, Gabrb2, Cerk, Eya3, Efna2, 2510039O18Rik, Rab15, Suox, Adamts1, Selenop, Plp1, Marchf8

Down-regulated or lower (250):
Nanog, Uhmk1, Dusp1, Sphk2, Tmem68, Per1, Ttc17, Gdf10, Rhpn2, H2-T7, GM20678, Btg2, Irs2, Ube2k, Idi1, Zfp706, Mfsd6, Rtn3, Bcap29, Eea1, Vstm2a, Ptgfrn, Nmrk1, Rac1, Cdc50c,
Arl5c, Eef1akmt2, Tspyl4, Pgap1, Fgfr1, Slc13a4, Arhgef3, Prkar1a, Tpcn1, Ubfd1, Plk2, Slc20a2, Snx4, Dlg1, 2310022A10Rik, Mphosph8, Hmgcs1, Sema5a, H2-T24, Hdac2, Erlin1, Yars1, Kcns1, Ing4, Macir,
Dusp18, Pola1, Ldlr, Glipr1, Lonrf2, Chac1, Calm2, Ifrd1, Nrxn1, Cep89, Polr3k, Ripply3, Glra2, Herpud1, Unc13d, Pip4k2c, Mthfd2, Rbbp7, Fnip1, Enpp5, Socs5, Adora3, Nr4a1, Bcas2, Cds2,
Rab4b, Acp6, Zkscan16, Uba2, Oxct1, Egr3, Orc6, Fry, Macrod2, Tcea1, Lnpep, Sypl1, A830018L16Rik, Slc35b4, Gm15950, Pakap, Pank1, Pecam1, Fosb, Pabpc4, Egr4, Brk1, Pnma8b, Mdm4-ps, Atp6v1b2,
Elavl4, Cdh22, Sqle, Rgs17, Chpt1, Fbxw7, Pfn2, Slc39a10, Dcun1d4, Chga, Slc16a2, Teddm1b, Txndc5, Schip1, Vgf, Camk2n1, Lipg, Zbtb45, Shank3, Arf4, Aatk, Adora1, Trim6, Ccdc62, Camk2a,
Clcn6, Wfs1, H3f3b, Prkn, Ywhag, Map4, D430041D05Rik, Mctp1, Ncdn, Dmxl2, Slc30a10, Scyl3, 2610524H06Rik, Epm2a, Rnf128, Akap11, Snf8, Lmbrd2, Acan, B4galt2, Slc5a3, Synb, Cops7a, Cdc50a, Ogfod1,
Acsl4, Rmi2, Hmgcr, Ttc9, Polr2l, Smim13, Pramel4, Uchl5, Dna2, Cmip, Tmem69, Tet3, Arc, Slc12a5, Nsg2, Tmem59l, AK010878, Nabp1, Slc7a3, Alpk2, Scn2a, Rab18, Rnf34, Msmo1, Sfxn4,
Rragc, Npas4, Churc1, Pde6g, Lamp5, Acly, Sertm1, Tomm34, Nol4, Edem1, Samhd1, Siglec1, Arl6ip1, Noa1, Rap1gds1, Bmp3, Dnajb14, Gpn1, Slc44a5, Synj2, Slc9a7, Exosc5, St8sia3, Trhde, Cers6,
Chp1, Plekha3, Pcdhb6, Edem3, Cpox, Zwint, Prkacb, Aldh1a3, Ccl27b, Dcaf12l1, Slc17a6, Alox8, Rnf103, Atl1, Junb, Lztr1, Usp14, Rlim, Magee1, Wdr12, Golga7, Derl1, Egr2, Gm28551, Tubb4a,
Tmem132d, Vamp3, Pcsk1, Neu3, Vps41, Slc2a3, Atp2b4, Gm20768, Zbtb8os, Gpr85, Pgap4, Atp6ap2, Mettl16, Cbx6, Glrx, Oga, Ist1, Tmt1a3, Dhdh, Cntnap5a, Kifap3, Igfbp4, Pcdh8, Cxcr2, Eif4g2

Study: GSE87441
